Organism: Homo sapiens
Source: Harmonizome dataset LINCS L1000 CMAP Signatures of Differentially Expressed Genes for Small Molecules
Set type: small molecule perturbation
Association: gene-small molecule associations by differential expression of gene following small molecule perturbation
Measurement: gene expression by L1000 assay

Increased expression (54):
OBSL1, PALLD, SNHG32, EYA2, MUC4, SELENBP1, TXNIP, AUTS2, WFDC2, RPS6KA5, ANK3, CST3, CPD, MARCKS, ERBB3, CLMN, SIX1, PRUNE1, IDO1, PDGFRL, HDAC6, SAT1, TMT1A, TNFSF10, GLUL,
TM9SF3, AGR2, XBP1, EXPH5, MVP, SMARCA2, KIZ, CST4, HECA, BTG1, SERPINA1, TRIM2, CAPN1, CD302, KRT19, S100P, MLPH, MUC16, HNMT, LIMK2, ELF3, PDCD4, SNAI2, ESR1, 1060P11.3,
LOC100272216, KAT6B, CD55, SCNN1A

Decreased expression (53):
AQP1, ATAD2, AURKA, BIRC5, CA2, CCNA2, CCND1, CCND2, CD52, CDC20, CDC25A, CDK1, CDKN3, CEBPG, CHORDC1, CKS2, EDNRB, FXYD5, GAL, GLIPR1, GUCY1A1, HMG20B, HMGCS1, IFI6, JMJD6,
KIF20A, KRT14, LAGE3, LSM5, NCAPG, NETO2, NPTX2, NPY, PBK, PLK1, POLR2I, POSTN, PPP2R1B, RBP1, SLC7A5, SPINK1, SRM, TACC3, TIMM13, TNC, TSPAN13, TSPYL5, TUBA4A, UBE2C, UBE2S,
UPP1, VIM, YKT6

Set: BRD-K76908866_CP-724714_SKBR3_24_h_1.11_um
